# PRKN

Organism: Homo sapiens
Source: Harmonizome dataset LINCS L1000 CMAP CRISPR Knockout Consensus Signatures
Set type: gene perturbation
Association: gene-gene associations by differential expression of gene A following perturbation of gene B
Measurement: gene expression by L1000 assay

Increased expression (250):
SIRT3, LTF, IFITM2, DLK1, CCP110, CLU, POU2AF1, BGN, F13A1, CXCL12, IKZF1, IFITM3, MZB1, CDC20, S100A8, PXDN, H1-0, SELENOP, FSTL1, ACAT1, SERPINE2, PUF60, KRT14, C1R, CD320,
IFITM1, SYT1, ATP5F1D, IGFBP6, SCAND1, KRT7, SC5D, SDC1, SLC26A3, VCAM1, ADI1, LPIN1, TCF4, MYBPC1, XIC, CXCL13, AASDHPPT, TECR, DDR2, LMNB2, ID1, SNCA, ABHD3, ENG, PLXND1,
STAB1, SORBS3, IGFBP2, ZFHX4, RTN2, GAMT, AK1, RFC2, PEG10, HMGB3, GAS1, LAT2, CPNE1, TUBB2B, C1QA, MAEA, GLS, NEAT1, SGCE, SFN, COQ8A, RB1, SRGN, TIMM13, AIF1,
OLFML2B, RTL8C, FPGS, NPY, MGAT4B, PRDX2, POLR2L, BIN1, MFAP3L, MAP2K2, CTNNAL1, TUBB4B, JCHAIN, MYBL1, PNMA2, CX3CR1, STEAP3, C1QB, H2AX, PCDH9, MMP2, CCNA2, PABPC4, DPYSL2, SLC75A1,
PDGFD, CTSG, CSF1R, GPX4, GPI, HBD, UBE2S, OAZ1, SREBF1, CDCA4, DNAJA3, EMP3, NR2F1, SPOCK1, PLK2, CYC1, KLHL41, ARHGEF10, UQCRC1, NID1, DHCR7, PMP22, PDGFRL, PRKCSH, LST1,
NDUFS7, TARP, TUBB3, SEMA3C, CEL, LMO2, PDP1, POLR2I, CYB561, FZD2, FBN2, MTA1, ZBTB18, ACD, PCBP4, RGS4, SMC1A, VPREB1, ANKRD11, NEFM, TNFRSF1A, ANPEP, PRKAR2B, GPX1, TMEM176B,
CFB, ELN, TIMP3, CHGB, KMT2A, PILRB, POLR2E, GOLGA8A, DEXI, CCN2, PCOLCE, SLCO2B1, BICC1, HSPA8, TCTA, PWWP3A, TNS3, TMEM131L, RAB8A, FUS, KLF2, S100A7, ABHD11, PRRC2A, EIF5A,
SERHL2, RGS3, MPRIP, MOXD1, RAPSN, PPP1R14B, TYRP1, ATP5ME, FSCN1, CDK5R1, P3H1, PLXNC1, ASS1, ZEB2, LRRC8D, CSK, IL7R, NNMT, CCND1, THBS2, TUBA4A, ATP8A1, CLCA2, PGGHG, KIF18B,
PDLIM2, SMARCD2, CH25H, APRT, FST, ACADVL, DAZAP1, FAM110B, S100A9, FABP7, HMG20B, DNAJC6, HOXC6, LAPTM4B, THOC6, IL13RA2, MYL1, ABHD17A, RNPS1, IMPDH1, PXMP2, FAM30A, TACC3, LMNA, GPSM2,
NDUFV1, LGALS3BP, GPAA1, CRH, SRPRA, POPDC3, RANBP6, LY6E, CD151, MSL1, FXYD5, HMGB1, TPD52L2, STUB1, ACTMAP, ABCA2, CRABP1, OXA1L, BCL7A, SEMA4D, G3BP1, SKIC2, MRPL23, FKBP11, LAPTM5

Decreased expression (250):
RPS4Y1, EPCAM, CDH1, ZNF589, GPX3, NEDD9, ACKR3, EIF1AY, RGS10, CCL20, SCGB2A1, DPP4, ARL4A, IFI27, CAMK2N1, SLC4A4, PTGER4, MAOA, KLF4, CORO1C, NFKBIE, MAST4, MT1M, TCIM, ASRGL1,
ARG2, STXBP6, HSPB8, CEACAM1, CHP1, MECOM, CD83, KDM5D, WFDC1, CTSH, STEAP1, CPM, FZD5, COG7, NUDT4, VNN1, AK4, SLC7A7, MSMB, SORD, AMIGO2, KCNJ16, PPP1R13B, THBD, HSD11B2,
BCHE, CHMP4A, CRIP1, ADGRL2, ACTG2, TMEM100, DDX3Y, FXYD3, GALC, HGD, SCGB1D2, COL21A1, BCL2A1, MAPK1, RGCC, IL17RB, PLA1A, S100A10, ANXA4, MLPH, CXCL3, AKR1C3, GATA6, CCND2, MREG,
LGALS2, TAOK3, NT5E, CXCL2, TCF21, SLC16A4, GPX2, RRAD, RIPK2, GALNT3, SLC19A2, TDP2, EGR1, NTS, ATP6V1E1, SERPINB1, TFF1, EPHA4, PCK2, SH3YL1, CHRDL1, ARHGEF3, SLC3A1, NFIL3, TKTL1,
MNAT1, LPXN, GREB1, AOC1, IRF8, LGALS3, FRY, IGFBP1, SAT1, CYP4B1, CST1, LXN, F5, HNMT, B3GNT2, ACP3, CD40, SERPINB2, CST6, NMB, CYP1A1, VAMP8, MT1F, ATF3, TSC22D3,
CYP3A5, SKIL, NPR3, USP3, ARNT2, GCLC, JAK2, TLCD3A, FOXF1, AGR2, UPK1B, ABLIM1, IL1RN, B4GALT4, LASP1, SLC2A3, GADD45A, PRKAA1, GRB7, OPN3, PMAIP1, PCNA, OCRL, RRAS2, TSPAN13,
SLC22A3, RAB4A, ADIRF, SLC6A14, NPY1R, IFI16, G0S2, GCH1, CPE, BTG2, PAPSS1, CXADR, CNR1, MMP1, HSPA2, ZNF165, TNFAIP3, SULT1C2, USP9Y, MAFF, MORC4, RCHY1, ME2, KCNJ15, RIOX2,
NELL2, ENPEP, KRT19, AQP3, TUFT1, ABCG2, NELL1, RBM34, STX7, BTG3, VLDLR, KCTD12, SAMHD1, CCL14, TMPRSS2, SMAD6, CTSC, AFF4, PIR, NDNF, PRKAG2, EGLN3, HDAC9, TMEM47, CNN1,
ERAP2, SOX13, CSRP3, BCL11A, SHROOM2, WFDC2, P2RY14, MYO5A, TSLIG2, PDZK1, UVRAG, GNA13, GALNT6, NOLC1, SMAD5, MAP2K1, PRR7, RIT1, SGK1, SERPINB8, BIRC3, SKAP2, PDK4, MAP3K8, STX3,
TXNIP, PRKAB1, DENND1B, TSPAN1, H1-2, ADGRL4, CALML4, CTH, FOXE1, TRAK2, FAM162A, GBP2, BPGM, GJA1, CAV1, MRS2, GLRX, TRAPPC3, MICA, FEM1C, LINC00623, EDN1, FGD6, DUOX1, TRIP4

Link: https://ncbi.nlm.nih.gov/gene/5071
